Set: CAY-10618
Species: Homo sapiens
Database: Enrichr library LINCS L1000 Chem Pert Consensus Sigs
Set type: genes differentially expressed after treatment with a drug or compound
Resource: https://maayanlab.cloud/sigcom-lincs/#/Download

Up-regulated or higher (239):
FST, VAT1, ITGA6, PTGS2, CRABP2, MME, SOX9, ISG20, PRSS3, LMCD1, LRBA, HMGA2, SEL1L3, PGGHG, NAMPT, KCNJ15, CCND1, VEGFC, AHNAK2, XYLT1, CDHR5, WSB1, CYP51A1, GALE, RGCC,
POLR2I, LTBP2, SERPINE2, LDLR, CD36, PLAU, MSMO1, ADIRF, EIF4EBP1, COL9A3, TCL1A, EIF5A, ENOPH1, UBE2E3, HMGCS1, MLPH, RALA, PNMA2, QDPR, PHLDA1, CXCL12, STEAP1B, THBS2, SCD, ADAMTS1,
UCK2, IGF2BP2, SLC7A1, CCN2, VCAM1, DKK3, NELFE, ATF3, RCAN1, MAD1L1, AUTS2, FGFBP1, AMDHD2, SMAGP, AVEN, NTM, BMP2, GMDS, AKAP12, DHCR24, SDC4, TNFRSF12A, PDLIM4, IGF1R, NFIL3,
OLFM4, SLC2A3, IVNS1ABP, COL14A1, CFD, TFF3, TNC, CRISPLD2, AKR7A3, SLIT2, PLPP3, DMBT1, PRSS8, PAX5, RRAGD, CNIH3, HMGCR, HS1BP3, GPNMB, MYC, ANXA3, KLF6, DUSP6, ARHGEF2, PHYH,
IL1RN, FTH1, TSC22D3, CBS, IDI1, HMGA1, SERPINE1, LIPG, LRRC32, INHBA, ENPP2, STX1A, EMP1, GEM, FDFT1, LPL, ZSCAN18, FADS1, ABR, TMEM38B, LEPR, PPP1R15A, SQLE, HAS2, DVL1,
DHCR7, KLK5, SFTPB, ARPP19, HBEGF, SPINT2, FLNB, DDIT3, HK2, ASNS, UPP1, CCN3, PLCB3, FADS2, ASL, G0S2, CBLB, LSS, PDE2A, ALDOB, ERG28, FOSL2, UAP1, NUPR1, SLC16A6,
MAB21L2, FABP4, CEBPG, IL1A, LGALS4, ANPEP, PLAT, RGS4, TRIB3, IL6, MTHFD2, FBN2, NEBL, BIRC7, SHMT2, PNKP, SPRY2, PER1, CPA3, RGS1, EZR, ENO2, EREG, PAWR, DSP,
FHL2, CHMP4A, STAMBP, HMGCS2, BHLHE40, RUBCNL, SRPX, TICAM1, MMP19, SH3BP5, ALDH1A3, DYRK3, ADK, CSF2RB, PCYT2, GNPDA1, CLIC5, DDX10, EFNB2, AREG, FOSL1, XPOT, ADH1B, DOK5, ARL4C,
POU2AF1, SPHK1, GREM1, TCP11L1, HMOX1, CXCL14, ACKR3, KLF5, GOT1, CAST, ALCAM, MYO1B, PTX3, DUSP5, GADD45A, S100A14, PHGDH, PCK1, HAS1, CLDN3, SPTLC2, FBXO11, DCXR, ITPR3, MLF1,
FASN, NPC1, COMP, ZNF451, ETS2, PCK2, UAP1L1, AP2B1, PFDN2, VEGFA, CXCL8, POSTN, INSIG1, KLF2

Down-regulated or lower (242):
ABCC5, ACSL5, ADAM28, ADGRG2, ALOX5AP, ANKRD10, APOL1, APOL2, APPBP2, AQP3, ARHGEF3, ASPM, ASRGL1, ATF5, ATMIN, ATP2A2, AURKA, BAG3, BIRC5, BLCAP, BPTF, BRCC3, BRD8, BST2, BTG2,
C3, CCNF, CD14, CD99, CDC25A, CDC42EP4, CDK1, CEP192, CEP76, CHL1, CITED2, CKAP2, CLDN10, CLP1, CLU, CNOT4, COG7, COL4A5, COL4A6, COX16, CP, CPE, CPM, CSAD, CSF1R,
CSGALNACT1, CST3, CTR9, CXCL5, DAPK1, DCP2, DDX3X, DEFB1, DGCR8, DHFR, DIS3, DLGAP5, DLK1, DNAJA1, DNAJB1, DNAJB6, DNAJC12, DNTTIP2, EDRF1, EPHX1, EZH2, F13A1, FAM111A, FAM13B, FAM32A,
FAM53C, FAM8A1, FASTKD5, FBXO28, FBXO3, FEM1B, FILIP1L, FOXO4, FUBP1, FUCA1, GABARAPL1, GATA2, GBP2, GIMAP4, GIMAP6, GMPR, GTSE1, HBD, HMGN3, HMMR, HNMT, HOXD1, HSPA1A, HSPA6, HSPA8,
HSPB8, HSPH1, IFNGR1, IL18, IL32, IP6K2, ISCA1, ITM2A, KDM5D, KEAP1, KHDC4, KIF11, KIF20A, KMT2A, KMT5B, KPNA2, KYNU, LBH, LBR, LDLRAD4, LMAN2L, LMO2, LONP2, LYPD1, LYPD3,
MAGED1, MAOB, MAP3K5, MAT2A, MAVS, MED17, MGST2, MKKS, MLLT3, MMP7, MS4A4A, MS4A6A, MSANTD2, NAA16, NARF, NDC80, NDP, NEFH, NELL2, NID2, NLK, NMT1, NPTX2, NT5DC2, NUP50,
NUSAP1, NXF1, NXT2, OAS1, OPN3, PCF11, PCMTD2, PCNA, PDE10A, PERP, PLAGL2, PLXNC1, PPM1D, PPP1CC, PRKCA, PROM1, PRP4K, PSRC1, PTP4A2, QPCT, RAE1, RARRES1, RBBP6, RBM8A, RBP1,
RERE, RESF1, RHOBTB3, RNASET2, RNF114, RNF6, RNMT, RPA2, RRM2, RSRP1, RXRA, S100A9, S100PBP, SACM1L, SAFB2, SAP18, SAR1A, SCGB2A1, SEC24A, SELENOP, SERPINA3, SERPINB4, SESN1, SFPQ, SHROOM2,
SLC30A1, SLC38A2, SLF2, SMPDL3A, SNX1, SPINK2, STK38, TAF4, TBC1D2B, TBC1D8, TCTA, TENT5A, TFAP2C, THUMPD1, TIPARP, TMEM59, TMOD1, TMSB15A, TMX4, TNFAIP2, TNFSF10, TOB2, TOP2A, TRAPPC3, TRIB2,
TSPAN7, TXNL4B, TYMS, UBB, UBE3C, UBE4A, UBR2, USP33, VAMP8, WT1, YTHDF1, ZBED8, ZC3HAV1, ZNF264, ZNF45, ZNF512B, ZZEF1
